Ntapp Unexposed Tissue-Derived Asc GSE131384 1
Homo sapiens, Enrichr library RNAseq Automatic GEO Signatures Human

Study: GSE131384
Set type: genes differentially expressed between conditions of a GEO RNA-seq study

Up-regulated or higher (250):
CITED2 ECI1 CRYL1 ULK2 SEL1L3 HAX1 KNL1 FLOT1 STAT1 AC004231.7 LHX9 H2AX NNMT DIAPH3 SYNE3 CIT HMGN2 HMGN2P5 ANP32B NDC80 PLEKHA2 JCAD CENPU CD200 AKAP19
TUBE1 PSIP1 TOP2A MKNK2 FKBP9P1 MB CDK15 PYROXD2 RP11-73M18.2 CLN6 MEX3B PSPH NATD1 VSTM5 MKI67 BCOR HMGB2 KCNT2 NIPSNAP3A STMN2 SHROOM3 ENC1 AHNAK2 CEBPD FLRT1
IQGAP3 RPL36A-HNRNPH2 TBC1D2 ADAMTS15 LRATD2 SESN2 ARHGEF2 CKAP2L BUB1 CENPW SYNPO2 LZTS1 PTX3 LMNB1 KIF2C NMT2 CFL2 TRIM25 DDR2 PHGDH MBP BBC3 TNIK ANLN ALDH3B1
PSG5 ANKRD33B NLRP10 LOC102724560 AARS1 H2AZ1 SH3RF3 KRT19 GSDME NCOA7 CEP55 TNFRSF8 FN3KRP PRRX2 CDCA7 PTGIR SCN9A RIMS3 GPAM RGS7 TAF15 CDC42EP3 BLTP3A NUPR1 LACC1
ARHGAP19 MAML2 SKA1 MYEF2 DHRS3 ARNT2 DDIT4 ARPIN MYC TRIB3 RAB3IL1 CDCA4 RAB39B CLTCL1 LYPD6 CMAHP IFIT2 DEPP1 SHISA3 ASB1 FOXC1 CBX5 POLR1G ARHGAP11A TMEM178B
TXNIP MOCOS MELK ARRDC4 WDHD1 CENPH SDC3 BIRC5 KAZN NCAPG FHL1 PAPPA2 ANK2 CASP1 SH2D4A MYBL2 POLA1 CEBPG TRIM2 RGS7BP JDP2 TYMS DOP1B NFIB SKA3
SERAC1 KIF11 DDIT3 DPYD NIBAN1 AURKB TRIP13 CHAC1 KIF4A GREM2 PTK2B RMND1 NUSAP1 APOLD1 PNMA2 AKNA CBS NCAPH FLG NCAPG2 RPL23AP47 MAD2L1 JPT2 SLC2A4RG F2RL2
KRT34 RRM2 SLFN5 KIFC1 B3GALT2 ZBED3 DHFRP1 ADM2 IFI35 NUF2 CDCA7L PTER NCKAP5 OGFRL1 AC243587.1 VSIR AC226119.4 PXK KCTD16 LARS1 IFI16 MAP3K7CL APOL6 RP11-466H18.1 PAMR1
PDE1C AC027682.1 PCLAF RBMS3 RNF41 GATA6 IGF2BP2 ARHGAP29 RAB32 PRC1 EBF1 ASF1B FZD4 PARD3B PKP4 TK1 RRAS SLC22A15 PTGFR ACSS3 SHCBP1 CDCA2 ANK3 BTF3L4 EDA2R
MYH15 JADE1 CPED1 KIF15 NSD2 ANKRD1 CMKLR2 RHOBTB1 TPX2 CPNE7 PRDM16 RCAN2 NPIPA5 DHFR RUNX1T1 BOK ELAPOR2 KRT18 LSM4 SCN8A TUFT1 STMN3 KLHDC7B TSEN15 IL20RB

Down-regulated or lower (250):
FURIN, NRG1, RFTN2, PRR9, TNFSF13B, EHD3, STX1A, AOC2, TNS3, AC005363.9, LIPG, HAS1, ELMOD1, RIMBP3C, FBXW10B, HSPH1, AQP3, FGF18, FMNL2, DUSP4, HAS2, IL16, RFPL4B, TP53AIP1, EPHB1,
AHI1, NFKBIA, PFKFB3, SPATA13, RP11-745O10.4, ADORA2A, KCNK3, TAGLN3, PLPP1, RP11-529A4.4, RP2, CD274, ITGA10, TIPARP, TAFA3, IL33, CALB2, MSX1, MYO7A, AC009238.7, AC009237.17, RP11-64B16.2, MRPS6, BLTP3B, PGM2L1,
ITGB6, RICTOR, TNFRSF10D, AADAC, INHBA, TMEM158, CLIP2, MAPK8IP3, H2AC18, HSPA1B, GRIP2, IFNA1, UCN2, GNG11, CLCF1, SLC5A3, LDLR, AZIN2, PHKA1, RNF149, RAB27B, ERCC5, CHD5, PLCD4, SPINT1,
GOLGA7B, RP11-6L6.2, ZBTB1, SAT1, APBA1, SMIM3, HS3ST3B1, HMGCS1, UGDH, CARD6, SMN2, ZSCAN5A, MECOM, NPTX1, TCF7, SDCBP, FOXF1, IFNE, TNFRSF25, BCAR3, EDNRB, S1PR3, SERPINB2, DOCK10, HMGCR,
ANGPT2, TFAP2E, GPR68, CYP2S1, NKX3-1, NAMPT, F2RL1, MPZL1, ATP1B3, PHF1, ADAMTS9, PFKFB4, HEXIM1, RP11-466G12.2, ITGB3, PTGS2, DDR1, AC026348.1, PROX2, PRPF39, WLS, TSC22D4, FRMD5, PGRMC1, FAM43A,
ANXA10, SYT14, STARD4, CH17-472G23.4, AMPD2, HMGXB3, PPP1R3F, UNC5C, ADGRG1, INSIG1, SUCO, HSPB8, GFPT2, IL1RN, SLC26A6, TNC, RHCG, AKR1C1, NFKBID, DNAJC3, TVP23B, FZD7, PITPNM1, ARL2-SNX15, ADCY10,
ADCY5, IDI1, CCL7, DNHD1, RASSF5, HMGA2, XDH, PRG4, WDR86, SLC6A6, WHRN, SGK1, PANX2, ANGPTL4, AL135787.1, HBEGF, ZNF385D, VEGFC, ETV1, SLC22A14, RNF128, SLC35F2, IRS1, LSMEM1, PTHLH,
TFPI2, CPXM1, BMAL1, TFPI, GLA, CCL2, BMPR1B, PPT2, FGFR4, TRIML2, ATP6V1A, PLA2G4A, COL7A1, DHRS9, CYP26B1, ST6GALNAC4, ARHGAP32, SAFB2, IP6K2, MMP1, SLC7A8, SPTBN2, LDLRAD4, KRT18P4, NHSL3,
AREG, SQLE, ANKUB1, PLA2G4B, ZBTB7C, GPR4, IER3, PRSS3, TBC1D3I, BMP2, IFITM10, MUC13, MRPS24, CSGALNACT2, CSF3, MUC20P1, ITGA2, REX1BD, AKR1B1, TMOD1, ZNF804A, PAQR9, FGF16, PTPRE, RPL23AP45,
TPO, EREG, TMEM119, CFLAR, PTGER2, RDH8, PAX8, PPARGC1A, CLK4, RIPOR3, RCSD1, MARCKSL1, XKR8, TBC1D3D, UAP1L1, RALA, SLC6A15, DLX2, ARHGAP4, CYP27C1, TNFSF9, LYPD3, SLC9B1, FAM180A, SLC17A5
